valdecoxib-6403
Homo sapiens, Harmonizome dataset CMAP Signatures of Differentially Expressed Genes for Small Molecules

Set type: small molecule perturbation
Association: gene-small molecule associations by differential expression of gene following small molecule perturbation
Measurement: gene expression by microarray

Increased expression (100):
- ACTN2 (actinin alpha 2)
- ADAM19 (ADAM metallopeptidase domain 19)
- ADAM22 (ADAM metallopeptidase domain 22)
- ADAMTS13 (ADAM metallopeptidase with thrombospondin type 1 motif 13)
- ADCY10 (adenylate cyclase 10)
- ADTRP (androgen dependent TFPI regulating protein)
- AKAP5 (A-kinase anchoring protein 5)
- APOA1 (apolipoprotein A1)
- ARHGAP24 (Rho GTPase activating protein 24)
- BCL2L10 (BCL2 like 10)
- BCL3 (BCL3 transcription coactivator)
- CA14 (carbonic anhydrase 14)
- CC2D1A (coiled-coil and C2 domain containing 1A)
- CCL22 (C-C motif chemokine ligand 22)
- CCL8 (C-C motif chemokine ligand 8)
- CDK19 (cyclin dependent kinase 19)
- CIB2 (calcium and integrin binding family member 2)
- CNGB3 (cyclic nucleotide gated channel subunit beta 3)
- COL17A1 (collagen type XVII alpha 1 chain)
- CSF2RA (colony stimulating factor 2 receptor subunit alpha)
- CYP2A7 (cytochrome P450 family 2 subfamily A member 7)
- CYP2C9 (cytochrome P450 family 2 subfamily C member 9)
- CYP4F11 (cytochrome P450 family 4 subfamily F member 11)
- DAPK1 (death associated protein kinase 1)
- DAPP1 (dual adaptor of phosphotyrosine and 3-phosphoinositides 1)
- DBT (dihydrolipoamide branched chain transacylase E2)
- DOK1 (docking protein 1)
- EGFL7 (EGF like domain multiple 7)
- F13A1 (coagulation factor XIII A chain)
- FEZ1 (fasciculation and elongation protein zeta 1)
- GABARAPL1 (GABA type A receptor associated protein like 1)
- GK (glycerol kinase)
- GLRA2 (glycine receptor alpha 2)
- GNAS (GNAS complex locus)
- GNG7 (G protein subunit gamma 7)
- GOSR2 (golgi SNAP receptor complex member 2)
- GPLD1 (glycosylphosphatidylinositol specific phospholipase D1)
- H4C7 (H4 clustered histone 7)
- HECW1 (HECT, C2 and WW domain containing E3 ubiquitin protein ligase 1)
- HEXIM1 (HEXIM P-TEFb complex subunit 1)
- HFE (homeostatic iron regulator)
- HLF (HLF transcription factor, PAR bZIP family member)
- HOXA1 (homeobox A1)
- HRH1 (histamine receptor H1)
- HSF2BP (heat shock transcription factor 2 binding protein)
- HSF4 (heat shock transcription factor 4)
- HTR3A (5-hydroxytryptamine receptor 3A)
- ICA1 (islet cell autoantigen 1)
- ICAM1 (intercellular adhesion molecule 1)
- IFIT1 (interferon induced protein with tetratricopeptide repeats 1)
- IL1RAP (interleukin 1 receptor accessory protein)
- ITIH5 (inter-alpha-trypsin inhibitor heavy chain 5)
- KCNIP1 (potassium voltage-gated channel interacting protein 1)
- LMNA (lamin A/C)
- LRP12 (LDL receptor related protein 12)
- LRRC1 (leucine rich repeat containing 1)
- MALL (mal, T cell differentiation protein like)
- MAN1C1 (mannosidase alpha class 1C member 1)
- MAPK8IP3 (mitogen-activated protein kinase 8 interacting protein 3)
- MC2R (melanocortin 2 receptor)
- MTMR3 (myotubularin related protein 3)
- MYL4 (myosin light chain 4)
- MYO7A (myosin VIIA)
- NCALD (neurocalcin delta)
- NELL2 (neural EGFL like 2)
- NOX3 (NADPH oxidase 3)
- OR10J1 (olfactory receptor family 10 subfamily J member 1)
- PCDH7 (protocadherin 7)
- PCDHB3 (protocadherin beta 3)
- PCDHGA3 (protocadherin gamma subfamily A, 3)
- PGAP3 (post-GPI attachment to proteins phospholipase 3)
- PIP5K1A (phosphatidylinositol-4-phosphate 5-kinase type 1 alpha)
- PKNOX2 (PBX/knotted 1 homeobox 2)
- PLEK (pleckstrin)
- PTMS (parathymosin)
- PYHIN1 (pyrin and HIN domain family member 1)
- QTMAN (queuosine-tRNA mannosyltransferase)
- RPL10L (ribosomal protein L10 like)
- RPL7 (ribosomal protein L7)
- SAFB (scaffold attachment factor B)
- SAFB2 (scaffold attachment factor B2)
- SERPINB5 (serpin family B member 5)
- SLC25A16 (solute carrier family 25 member 16)
- SLC5A5 (solute carrier family 5 member 5)
- SLC6A6 (solute carrier family 6 member 6)
- SLN (sarcolipin)
- SMAD6 (SMAD family member 6)
- SMPD3 (sphingomyelin phosphodiesterase 3)
- SPART (spartin)
- SRSF5 (serine and arginine rich splicing factor 5)
- ST3GAL4 (ST3 beta-galactoside alpha-2,3-sialyltransferase 4)
- STS (steroid sulfatase)
- SYNJ2 (synaptojanin 2)
- TCP11L1 (t-complex 11 like 1)
- TFAP4 (transcription factor AP-4)
- TMEM158 (transmembrane protein 158)
- TRIM3 (tripartite motif containing 3)
- UBXN1 (UBX domain protein 1)
- VIL1 (villin 1)
- VPS33A (VPS33A core subunit of CORVET and HOPS complexes)

Decreased expression (97):
ACBD4 ADAM2 ADAM23 ADGRB2 ADGRD2 ALDH3A1 ALOX12 ARMCX4 ATP1A3 B3GALT4 BTK C1QTNF3 CACNG3 CBLIF CCL19 CCNP CFH CLCA3P COL15A1 CPA2 CPLANE2 CSDC2 CSF1R CYP26A1 DYSF
EN2 ENTPD3 EPX ERCC2 FAM76A FGF4 GADD45G GEMIN7 GPR143 GPR15 GRM2 H2BC14 H3C11 H3C6 HDAC5 HLA-DPB1 HOXC5 HTR1E IL11RA IL36RN KCNK2 KCNN1 LILRA6 LPXN LTC4S
MADCAM1 MPP1 NCF1C NEIL1 NPPA NTN1 PCDHA5 PEX5L PGGHG PIM1 PLAC4 POF1B PPP2R3B PRF1 PRLH PRO2964 PSAT1 PURG QPCT RASAL2 RBFOX1 RCN1 RELB RELN RIN1
RNF125 ROBO3 SCML2 SEMA6B SLC35G2 SLC5A12 SLC66A1 STAC STXBP5L SYT2 TBX3 TCTN2 TMC5 TMLHE TRMT9B TSPOAP1 TUBA3C USP27X WDR33 WNT10B ZDHHC14 ZNF358
